Organism: Homo sapiens
Source: Enrichr library LINCS L1000 Chem Pert
Set type: genes differentially expressed after treatment with a drug or compound
Resource: https://clue.io/

Up-regulated or higher (185):
SLC38A2, SPRY2, JMJD1C, ADCY9, RSL1D1, HDAC4, LST1, KIAA0485, CXCL10, ZBTB18, H2AC6, CCND2, S100A12, PLA2G15, ESR1, HMOX1, CCL4, HHEX, EP300, ITM2A, TENT5A, RBM15, MPPED2, DEFA4, GALNT3,
LTA4H, RETREG2, THBD, ADO, RNMT, GPM6B, ZNF394, CLU, SLC30A1, PPM1D, NISCH, ST7, FAM110B, CCNB1IP1, H1-2, PPRC1, MT1E, RNASE2, FEZ1, ARAP2, CX3CR1, TPP1, INSR, SYBU, TSPAN7,
AZU1, GCLC, GNLY, SEPTIN4, ZNF331, MTDH, NKG7, SIRT1, ASPN, PLEK, ELANE, ZBED2, RARRES2, MXRA5, ZNF264, CA2, ADIRF, LGALS3, PIP4K2B, TCF7L2, H2BC12, NR4A2, SERPINI1, CST3, CHN1,
CST7, COL11A1, PAK6, RLF, CLEC11A, CAMLG, ZNF91, RGS16, IGKC, CCL5, HECA, H2BC5, ERBB3, MAPK6, CDK5R1, ETV5, LAMP2, MAFB, RPL28, CFB, DUSP7, CXCL9, MNDA, CYBRD1, RUNX3,
PRF1, PTCH1, SERPING1, IGKV4-1, PDZD2, ATMIN, OLFML2A, IL15RA, GOLGA8H, BCL6, FAM53C, CCDC85B, CHERP, SERPINB2, PELI2, ANKRD10, ZNF304, TNNT1, CPT1A, PER2, NUDT4, GAL, GAB2, RPL31, PRSS21,
RNF6, GZMB, CA1, APPBP2, CA11, OLFM1, AKAP8, CYP2E1, MS4A3, GAS1, S100A9, CTSG, S100A8, AIM2, ANGPTL2, FCER1G, AGT, MBNL2, ABCG2, GZMA, SLC1A3, H2BC21, NOTCH3, UBL3, PTPN6,
MYB, SPARCL1, CYP26B1, RAP1GAP2, MUC1, COL15A1, HIC2, SCAND1, SELENOP, RESF1, GLUL, HBB, POLG2, CELF2, EREG, FCGR1BP, TMT1A, IRS2, ADCY1, MXI1, RAP2C, H2BC12L, IL1RN, LAMP1, FLRT2,
SLC22A5, ZNF432, RSBN1, BCHE, HEXIM1, KIF2C, RNF144A, SEC24A, ALDOC, RNASE3

Down-regulated or lower (145):
- AKR1B1 (aldo-keto reductase family 1 member B)
- ALCAM (activated leukocyte cell adhesion molecule)
- ALDH1A1 (aldehyde dehydrogenase 1 family member A1)
- ALOX15B (arachidonate 15-lipoxygenase type B)
- ALOX5 (arachidonate 5-lipoxygenase)
- ANP32E (acidic nuclear phosphoprotein 32 family member E)
- ANXA7 (annexin A7)
- APOBEC3B (apolipoprotein B mRNA editing enzyme catalytic subunit 3B)
- APOD (apolipoprotein D)
- AQP3 (aquaporin 3 (Gill blood group))
- ATP1B1 (ATPase Na+/K+ transporting subunit beta 1)
- ATP5F1E (ATP synthase F1 subunit epsilon)
- BAG2 (BAG cochaperone 2)
- BLVRA (biliverdin reductase A)
- BNIP3 (BCL2 interacting protein 3)
- BNIP3L (BCL2 interacting protein 3 like)
- BZW2 (basic leucine zipper and W2 domains 2)
- CADM1 (cell adhesion molecule 1)
- CBX1 (chromobox 1)
- CCL20 (C-C motif chemokine ligand 20)
- CCN2 (cellular communication network factor 2)
- CCNA2 (cyclin A2)
- CD24 (CD24 molecule)
- CD59 (CD59 molecule (CD59 blood group))
- CDC42EP3 (CDC42 effector protein 3)
- CDH2 (cadherin 2)
- CDK1 (cyclin dependent kinase 1)
- CEP55 (centrosomal protein 55)
- CIRBP (cold inducible RNA binding protein)
- CIT (citron rho-interacting serine/threonine kinase)
- CLDN3 (claudin 3)
- CLIC4 (CLIC family member 4)
- COPB2 (coat protein complex I subunit beta 2)
- COTL1 (coactosin like F-actin binding protein 1)
- CX3CL1 (C-X3-C motif chemokine ligand 1)
- CYB5A (cytochrome b5 type A)
- CYP1B1 (cytochrome P450 family 1 subfamily B member 1)
- CYTH1 (cytohesin 1)
- DAPK1 (death associated protein kinase 1)
- DBI (diazepam binding inhibitor, acyl-CoA binding protein)
- DDC (dopa decarboxylase)
- DKK1 (dickkopf Wnt signaling pathway inhibitor 1)
- DLD (dihydrolipoamide dehydrogenase)
- DLGAP5 (DLG associated protein 5)
- DUSP1 (dual specificity phosphatase 1)
- DYNLT1 (dynein light chain Tctex-type 1)
- EEF1E1 (eukaryotic translation elongation factor 1 epsilon 1)
- ELF5 (E74 like ETS transcription factor 5)
- ETS2 (ETS proto-oncogene 2, transcription factor)
- FADS1 (fatty acid desaturase 1)
- FHL2 (four and a half LIM domains 2)
- FLRT3 (fibronectin leucine rich transmembrane protein 3)
- GABRP (gamma-aminobutyric acid type A receptor subunit pi)
- GALE (UDP-galactose-4-epimerase)
- GDF15 (growth differentiation factor 15)
- GLIPR1 (GLI pathogenesis related 1)
- GPRC5A (G protein-coupled receptor class C group 5 member A)
- GTF2A2 (general transcription factor IIA subunit 2)
- GTF2H5 (general transcription factor IIH subunit 5)
- HAPLN1 (hyaluronan and proteoglycan link protein 1)
- HIGD1A (HIG1 hypoxia inducible domain family member 1A)
- HMG20B (high mobility group 20B)
- HMGCS1 (3-hydroxy-3-methylglutaryl-CoA synthase 1)
- HMMR (hyaluronan mediated motility receptor)
- IFI16 (interferon gamma inducible protein 16)
- IFT57 (intraflagellar transport 57)
- IGF2BP3 (insulin like growth factor 2 mRNA binding protein 3)
- IGFBP4 (insulin like growth factor binding protein 4)
- INSIG1 (insulin induced gene 1)
- ITGB1BP1 (integrin subunit beta 1 binding protein 1)
- JPT2 (Jupiter microtubule associated homolog 2)
- KCNJ15 (potassium inwardly rectifying channel subfamily J member 15)
- KCNJ16 (potassium inwardly rectifying channel subfamily J member 16)
- KPNB1 (karyopherin subunit beta 1)
- KRT19 (keratin 19)
- KYAT3 (kynurenine aminotransferase 3)
- LBR (lamin B receptor)
- LDHB (lactate dehydrogenase B)
- LEF1 (lymphoid enhancer binding factor 1)
- LRBA (LPS responsive beige-like anchor protein)
- LTF (lactotransferrin)
- MAD2L1 (mitotic arrest deficient 2 like 1)
- ME2 (malic enzyme 2)
- MMP7 (matrix metallopeptidase 7)
- MSMB (microseminoprotein beta)
- NEDD9 (neural precursor cell expressed, developmentally down-regulated 9)
- NIT2 (nitrilase family member 2)
- NMI (N-myc and STAT interactor)
- NRP1 (neuropilin 1)
- NUP88 (nucleoporin 88)
- ODC1 (ornithine decarboxylase 1)
- P3H2 (prolyl 3-hydroxylase 2)
- PAX8 (paired box 8)
- PDXK (pyridoxal kinase)
- PFKP (phosphofructokinase, platelet)
- PFN2 (profilin 2)
- PIN1 (peptidylprolyl cis/trans isomerase, NIMA-interacting 1)
- PIN4 (peptidylprolyl cis/trans isomerase, NIMA-interacting 4)
- PSMA4 (proteasome 20S subunit alpha 4)
- PSMA7 (proteasome 20S subunit alpha 7)
- PSMG1 (proteasome assembly chaperone 1)
- RBPMS (RNA binding protein, mRNA processing factor)
- RCAN1 (regulator of calcineurin 1)
- RHOB (ras homolog family member B)
- RHOQ (ras homolog family member Q)
- RPL37A (ribosomal protein L37a)
- RRM2 (ribonucleotide reductase regulatory subunit M2)
- SCGB1A1 (secretoglobin family 1A member 1)
- SDC1 (syndecan 1)
- SDC4 (syndecan 4)
- SDHC (succinate dehydrogenase complex subunit C)
- SERPINE1 (serpin family E member 1)
- SFRP1 (secreted frizzled related protein 1)
- SKIC8 (SKI8 subunit of superkiller complex)
- SLC16A3 (solute carrier family 16 member 3)
- SLC16A4 (solute carrier family 16 member 4)
- SMAGP (small cell adhesion glycoprotein)
- SPA17 (sperm autoantigenic protein 17)
- SPARC (secreted protein acidic and cysteine rich)
- SRSF3 (serine and arginine rich splicing factor 3)
- SRSF7 (serine and arginine rich splicing factor 7)
- STAMBP (STAM binding protein)
- STAT6 (signal transducer and activator of transcription 6)
- TAGLN2 (transgelin 2)
- TFDP1 (transcription factor Dp-1)
- TFPI2 (tissue factor pathway inhibitor 2)
- TGFA (transforming growth factor alpha)
- THYN1 (thymocyte nuclear protein 1)
- TIMM9 (translocase of inner mitochondrial membrane 9)
- TLCD3A (TLC domain containing 3A)
- TM4SF1 (transmembrane 4 L six family member 1)
- TMEM123 (transmembrane protein 123)
- TMEM14B (transmembrane protein 14B)
- TMPO (thymopoietin)
- TNC (tenascin C)
- TOP2A (DNA topoisomerase II alpha)
- TPM1 (tropomyosin 1)
- TPRKB (TP53RK binding protein)
- TUBB4B (tubulin beta 4B class IVb)
- UCHL1 (ubiquitin C-terminal hydrolase L1)
- UCHL3 (ubiquitin C-terminal hydrolase L3)
- VAPB (VAMP associated protein B and C)
- VRK1 (VRK serine/threonine kinase 1)
- WSB2 (WD repeat and SOCS box containing 2)
- YWHAE (tyrosine 3-monooxygenase/tryptophan 5-monooxygenase activation protein epsilon)

Gene set: LJP005 HA1E 24H-HG-5-113-01-10
